Gene set: Sarafloxacin
Species: Homo sapiens
Database: Enrichr library LINCS L1000 Chem Pert Consensus Sigs
Set type: genes differentially expressed after treatment with a drug or compound
Resource: https://maayanlab.cloud/sigcom-lincs/#/Download

Up-regulated or higher (249):
A2M, ABCG2, ACOT9, ACTG2, ACTN1, ADAT1, ADCY2, ADGRG2, ADIRF, AKAP12, AKR1C1, AKR1C2, AKT3, ALDH1A3, ALOX15B, ANOS1, APOD, APOO, ARL4A, ATG3, ATP6V1D, ATP8B1, ATP9A, ATRX, BASP1,
BCL2A1, BTN3A2, C7, CA2, CARMIL1, CASK, CASP2, CAST, CAV1, CAV2, CCL19, CCL21, CD177, CD200, CD36, CD38, CD52, CHMP3, CHRDL1, CKS2, CLU, CNTN1, COBL, COCH, COG7,
COL6A3, COX7B, CRIP2, CSE1L, CXADR, CXCL13, CXCL5, CXCL9, CYBB, CYP4B1, DBI, DCT, DES, DLD, DLK1, DNAJA3, EGR3, EIF2S3, EIF5, EMP2, EPHA3, EPHB6, EYA1, FABP4, FABP5,
FAM162A, FBLN1, FBXW12, FCMR, FERMT2, FGF13, FN1, FST, FSTL1, GAS1, GJA1, GNA11, GPC3, GPM6B, GPX2, GSTZ1, HAUS2, HCCS, HEY1, HLA-DRA, HMG20B, HMGCS2, HNRNPL, HSD17B2, ID1,
ID4, IGFBP5, IL1B, IL6ST, IL7R, ITGA6, ITGAE, ITM2A, KLF4, KRT23, KYNU, LEF1, LIMCH1, LITAF, LOXL2, LPL, LRP4, LTF, LXN, MAF, MALL, MAMLD1, MARCKS, MATN2, ME2,
MID1, MMP12, MMP9, MOCOS, MORC4, MPHOSPH8, MRPL19, MRPS16, MSMB, MT1M, MYBPC1, MYH11, MYLIP, MYLK, NDRG2, NDUFAB1, NEFH, NID2, NNMT, NOTCH2NLA, NPAS2, NPIPB3, NQO2, NR2F1, NR2F2,
NR3C1, NTS, NUSAP1, OPHN1, PAQR4, PDGFC, PDPK1, PHKA1, PHLDA1, PHLDA2, PIP, PLA2G2A, PLK2, PLN, PLPP1, PMP22, PPARG, PPP3CA, PRKACB, PRKAR2B, PRPS2, PTGDS, PTPRM, PTTG1, PYGB,
QPCT, QRSL1, RAMP3, RBFOX1, REEP1, RND3, ROBO1, RPS6KA3, RRAGD, S100A8, S100P, SCD, SCD5, SCUBE2, SEMA3C, SERINC5, SERPINE2, SFN, SKAP2, SLC14A1, SLC17A5, SLC22A4, SLC26A3, SLC6A8, SMAD1,
SMC1A, SMS, SNAI2, SORBS1, SOX9, SPARCL1, SPP1, SRPX, STOM, TARBP1, TARP, TATDN2, TBC1D4, TBC1D8, TBX3, TCF7, TFRC, TGFBR2, TLE2, TMEM158, TNC, TNFAIP2, TOMM34, TOX3, TP63,
TPSAB1, TPSB2, TRIM29, TRMT2B, TSPAN8, TYR, UBQLN2, UGT2B28, USP7, UXT, VEGFA, VWF, WFDC1, WSB2, YIPF6, ZNF160, ZNF423, ZNF586, ZNF611, ZNF652, ZNF665, ZNF721, ZNF91, ZWINT

Down-regulated or lower (244):
ACSF2, ACTN4, ADA, ADCY7, ADIPOR2, AKR7A2, AKR7A3, ANO1, ANXA9, APBB2, APH1A, APLP2, ARF3, ARHGDIB, ARHGEF3, ASL, AURKB, B4GALT5, BBOX1, BCAM, BCHE, BDH2, BHMT2, BST2, C1RL,
CA12, CADM1, CALB1, CALR, CAMKK2, CANT1, CAPZB, CCL5, CCR1, CD70, CD81, CDK6, CFI, CLASP1, CLEC11A, CLIC3, COL4A5, COL9A2, COQ8A, CPB1, CPD, CRABP2, CS, CSK, CTNND1,
CTSC, CTSZ, CXCL14, CYBC1, DENND3, DICER1, DIO1, DMTF1, DNAJC10, E2F2, ECM1, EFHD1, EGFL6, EIF1AY, EIF4A3, EMX2, EPB41L2, ESR1, ETNK1, F13A1, FAM117A, FCGRT, FGF1, FNDC3B, FOSL2,
FRMD4B, FXYD5, FZD2, GALNT2, GALNT3, GALNT6, GATA3, GATM, GLUL, GNAS, GNLY, GOLGA8H, GPX3, GRINA, GSAP, GSTP1, GZMB, GZMH, HERC5, HMGN3, HMOX1, HNRNPA0, HOXB7, HOXC6, HPD,
HPN, HSD17B11, HSPA2, HSPA6, IFI16, IFI30, IFIT1, IFITM1, IFITM2, IFITM3, IFT20, IGFBP2, IGFBP6, IL17RB, IL1R2, IL32, IRAK3, ISG15, JUND, KCNJ16, KCTD12, LACTB2, LAT2, LCN2, LEPROT,
LGALS1, LGSN, LILRA2, LPCAT1, LRP5, LTBP2, LYN, MAN1A2, MAP3K7CL, MAP4K1, MERTK, METRN, MGAT2, MICB, MKNK1, MLF2, MSX1, MT1E, MT1G, MTRR, MUC4, MYB, MYL6B, NAT1, NDFIP1,
NHERF1, NKG7, NKX2-1, NMU, NOX4, NPRL2, NPTN, OAS2, ORMDL2, PAPSS1, PCGF2, PDZK1, PFKFB3, PGAM1, PI3, PLEKHB1, PNMA8A, POLR2I, POSTN, PPIB, PPP4R1, PRF1, PRPSAP2, PRR13, PTGER3,
PTGIS, PTTG1IP, QDPR, RAB11FIP1, RAB33A, RAMP1, RASGRP1, RBBP8, RBKS, REG1A, REG3A, RHOB, RNF167, RORA, RTN3, RYBP, S100A14, SAMD9, SAMSN1, SCPEP1, SEC24D, SEMA4D, SERPINB2, SFRP1, SFRP4,
SGCB, SHOC2, SINHCAF, SIRT3, SLC12A1, SLC20A1, SLC38A10, SLC39A8, SLC4A4, SOD1, SORL1, STC1, SUMO3, SUN1, SYNGR3, SYT11, TACSTD2, TAF10, TBCB, TES, TFF1, TFPI2, TGFB1, TIAM1, TMEM14A,
TMEM185B, TMPRSS3, TNFRSF10B, TNFRSF1A, TOR1AIP1, TRAF4, TRIM22, UCHL1, UPP1, USP18, VPS72, VTCN1, WASHC4, WFDC2, WIPI1, WT1, ZMIZ1, ZMYM2, ZNF22
